Gene set: CPC006 HCC515 6H-tyrphostin ag 1478-56.78
Species: Homo sapiens
Database: Enrichr library LINCS L1000 Chem Pert
Set type: genes differentially expressed after treatment with a drug or compound
Resource: https://clue.io/

Up-regulated or higher (86):
ABHD4, ABI2, ACTN2, ADCY2, ADH5, ADRA2C, AKR1C2, ALG8, ANP32A, ASRGL1, BEX4, BTBD2, BTF3P11, C2CD5, C5, CACNG4, CBLL1, CCL25, CCNA2, CD3G, CDC14A, CDH3, CDK10, CFAP410, CHD2,
CLEC4A, CNTN1, COL8A1, COPS7A, CORIN, CXCL10, CYP2W1, CYSLTR2, DCAF10, DHRS2, DNMT3L, DRD2, DSG2, ECEL1, EDA, EMX1, ENSA, EZH1, FBN1, FBXW11, FER, FOXRED2, FRS3, FZD9, GADD45A,
GDI2, GREM2, HHEX, HK1, JUN, KCNQ1, MAIP1, MAP2K2, MEIS3P1, MNAT1, MT1G, MTMR7, NBR1, NCR3, PLXDC1, PLXNA1, PLXNB1, PRB1, PRKAG2, PSMC6, PTGDR, PTPRJ, RFPL2, RFX1, RNASEH2A,
RPA2, SLC27A3, SLC30A10, SLC38A6, SLC3A2, SQLE, SRC, STUB1, TOR1AIP1, TRIM13, UBQLN2

Down-regulated or lower (61):
AASS, ABCA5, ACAA1, ACAD8, ACSBG1, ADAM23, AICDA, AKR1B1, ALDH3A1, ALX3, AMDHD2, ANXA11, AP1M2, API5, APPBP2, AQP1, ARMC9, ATP11A, B3GALT1, CACNB1, CAPNS1, CCL5, CENPC, CHD8, COL10A1,
CRB1, CREB3L1, DPY19L2P2, DRAM1, EED, EHMT1, EML3, FAM13A, FKBP4, G6PC2, GNA11, GTF3C2, HLA-DMA, HLF, HLTF, HNRNPAB, HSPG2, IFT122, IKBKB, LARP1, LINC01565, MAP2K7, MOG, P2RY13, PDE4DIP,
PHKB, PLEKHH3, PPWD1, PTPN21, RPL3, RUVBL1, SH3BP5, TFAP2A, TIMM9, TP53BP1, ZNF148
